Organism: Homo sapiens
Source: Enrichr library LINCS L1000 Chem Pert
Set type: genes differentially expressed after treatment with a drug or compound
Resource: https://clue.io/

Up-regulated or higher (114):
- ABAT (4-aminobutyrate aminotransferase)
- ACKR3 (atypical chemokine receptor 3)
- ADD3 (adducin 3)
- AGR2 (anterior gradient 2, protein disulphide isomerase family member)
- AKR1C1 (aldo-keto reductase family 1 member C1)
- AKR1C2 (aldo-keto reductase family 1 member C2)
- AKR1C3 (aldo-keto reductase family 1 member C3)
- ALDH6A1 (aldehyde dehydrogenase 6 family member A1)
- ALDOC (aldolase, fructose-bisphosphate C)
- AMACR (alpha-methylacyl-CoA racemase)
- AOC1 (amine oxidase copper containing 1)
- ARFGEF1 (ARF guanine nucleotide exchange factor 1)
- ATP6V1D (ATPase H+ transporting V1 subunit D)
- AUH (AU RNA binding methylglutaconyl-CoA hydratase)
- BASP1 (brain abundant membrane attached signal protein 1)
- BDH2 (3-hydroxybutyrate dehydrogenase 2)
- BEX1 (brain expressed X-linked 1)
- BNIP3L (BCL2 interacting protein 3 like)
- CALCOCO1 (calcium binding and coiled-coil domain 1)
- CCNG1 (cyclin G1)
- CCNG2 (cyclin G2)
- CDC14B (cell division cycle 14B)
- CDH17 (cadherin 17)
- CDKN2C (cyclin dependent kinase inhibitor 2C)
- CEACAM6 (CEA cell adhesion molecule 6)
- CLCA1 (chloride channel accessory 1)
- COLEC12 (collectin subfamily member 12)
- CPS1 (carbamoyl-phosphate synthase 1)
- DAPK1 (death associated protein kinase 1)
- DDX17 (DEAD-box helicase 17)
- DECR1 (2,4-dienoyl-CoA reductase 1)
- DGLUCY (D-glutamate cyclase)
- DHRS7 (dehydrogenase/reductase 7)
- ELF1 (E74 like ETS transcription factor 1)
- ERBB2 (erb-b2 receptor tyrosine kinase 2)
- ERBB3 (erb-b2 receptor tyrosine kinase 3)
- F13A1 (coagulation factor XIII A chain)
- FAM13A (family with sequence similarity 13 member A)
- FCGBP (Fc gamma binding protein)
- FOXO4 (forkhead box O4)
- FUCA1 (alpha-L-fucosidase 1)
- GAS6 (growth arrest specific 6)
- GRN (granulin precursor)
- HLA-C (major histocompatibility complex, class I, C)
- HLA-E (major histocompatibility complex, class I, E)
- HLA-F (major histocompatibility complex, class I, F)
- HMGCL (3-hydroxy-3-methylglutaryl-CoA lyase)
- HMGCS2 (3-hydroxy-3-methylglutaryl-CoA synthase 2)
- HMOX1 (heme oxygenase 1)
- HPGD (15-hydroxyprostaglandin dehydrogenase)
- IDS (iduronate 2-sulfatase)
- IFI27 (interferon alpha inducible protein 27)
- IGHM (immunoglobulin heavy constant mu)
- JCHAIN (joining chain of multimeric IgA and IgM)
- KLF5 (KLF transcription factor 5)
- KRT20 (keratin 20)
- KRT7 (keratin 7)
- LCN2 (lipocalin 2)
- MAF (MAF bZIP transcription factor)
- MAGEA3 (MAGE family member A3)
- MAGEA6 (MAGE family member A6)
- MAGED2 (MAGE family member D2)
- MAOA (monoamine oxidase A)
- MARCKS (myristoylated alanine rich protein kinase C substrate)
- MME (membrane metalloendopeptidase)
- MUC4 (mucin 4, cell surface associated)
- MVP (major vault protein)
- NCOA2 (nuclear receptor coactivator 2)
- NEAT1 (nuclear paraspeckle assembly transcript 1)
- NIPSNAP1 (nipsnap homolog 1)
- NMRK1 (nicotinamide riboside kinase 1)
- NUPR1 (nuclear protein 1, transcriptional regulator)
- OLFM4 (olfactomedin 4)
- PBLD (phenazine biosynthesis like protein domain containing)
- PBXIP1 (PBX homeobox interacting protein 1)
- PINK1 (PTEN induced kinase 1)
- PON2 (paraoxonase 2)
- POR (cytochrome p450 oxidoreductase)
- PPIC (peptidylprolyl isomerase C)
- PROS1 (protein S)
- QPRT (quinolinate phosphoribosyltransferase)
- REG1A (regenerating family member 1 alpha)
- RETREG1 (reticulophagy regulator 1)
- SAT1 (spermidine/spermine N1-acetyltransferase 1)
- SCNN1A (sodium channel epithelial 1 subunit alpha)
- SELENBP1 (selenium binding protein 1)
- SELENOP (selenoprotein P)
- SESN1 (sestrin 1)
- SKAP2 (src kinase associated phosphoprotein 2)
- SLC2A10 (solute carrier family 2 member 10)
- SLC67A1 (solute carrier family 67 member 1)
- SLC7A8 (solute carrier family 7 member 8)
- SOX4 (SRY-box transcription factor 4)
- SPATA20 (spermatogenesis associated 20)
- SPINK1 (serine peptidase inhibitor Kazal type 1)
- SST (somatostatin)
- STXBP2 (syntaxin binding protein 2)
- SULT1A1 (sulfotransferase family 1A member 1)
- TAX1BP1 (Tax1 binding protein 1)
- TM7SF2 (transmembrane 7 superfamily member 2)
- TNFSF10 (TNF superfamily member 10)
- TOX (thymocyte selection associated high mobility group box)
- TOX3 (TOX high mobility group box family member 3)
- TPP1 (tripeptidyl peptidase 1)
- TSC22D3 (TSC22 domain family member 3)
- TSPAN31 (tetraspanin 31)
- TST (thiosulfate sulfurtransferase)
- TTC39A (tetratricopeptide repeat domain 39A)
- TWIST1 (twist family bHLH transcription factor 1)
- UCP2 (uncoupling protein 2)
- WBP1L (WW domain binding protein 1 like)
- WDTC1 (WD and tetratricopeptide repeats 1)
- WIPI1 (WD repeat domain, phosphoinositide interacting 1)
- ZKSCAN1 (zinc finger with KRAB and SCAN domains 1)

Down-regulated or lower (107):
ABCE1, AGPAT5, BCAT1, BIRC5, BOP1, C1QBP, CCL19, CCNA2, CCNF, CD320, CD8A, CDC20, CDC25A, CDC6, CENPU, CHORDC1, CTNNAL1, CTPS1, CXCL8, DDX21, DKK1, DNAJC9, DTL, DUSP2, DUSP6,
EIF1AX, EIF4EBP1, EMILIN1, EREG, FABP5, FABP7, FEN1, FGFBP1, FOSL1, GAL, GINS1, GINS2, GPX7, GRWD1, GZMK, H2AX, HMGB2, HPRT1, HSPA14, IER3, ILF3, INPP1, JMJD6, KANK1, LBR,
LMNB1, LMNB2, LRP8, LTF, MAD2L1, MAFF, MCM10, MCM2, MCM4, MCM5, MCM6, MELK, MMP7, MTCL1, MYC, MYLK, NCAPD3, NES, NME1, NOP16, NXT1, ODC1, P2RX5, PAX5, PHLDA1,
PHLDA2, PLK1, PLN, PNP, POLE2, POLE3, PRF1, PRMT1, PTGS2, PUM3, S100A8, SCRG1, SLC5A6, SLC7A1, SNRPB, SRD5A1, SRM, SUV39H1, SYNCRIP, TFRC, TM4SF1, TMEM158, TNC, TPX2, TSPAN4,
UBE2C, UBE2S, UCK2, USP13, VAV3, YKT6, YRDC

Gene list: LJP006 HT29 24H-selumetinib-0.12
